Set: CPC007 PC3 6H-trichostatin a-10.0
Species: Homo sapiens
Database: Enrichr library LINCS L1000 Chem Pert
Set type: genes differentially expressed after treatment with a drug or compound
Resource: https://clue.io/

Up-regulated or higher (139):
- LAMA3 (laminin subunit alpha 3)
- CD4 (CD4 molecule)
- CAPN10 (calpain 10)
- GTF2E2 (general transcription factor IIE subunit 2)
- IGF1R (insulin like growth factor 1 receptor)
- BCL7C (BAF chromatin remodeling complex subunit BCL7C)
- VWA7 (von Willebrand factor A domain containing 7)
- DKC1 (dyskerin pseudouridine synthase 1)
- HIC2 (HIC ZBTB transcriptional repressor 2)
- RASA1 (RAS p21 protein activator 1)
- APOE (apolipoprotein E)
- GADD45A (growth arrest and DNA damage inducible alpha)
- MEIS3P1 (Meis homeobox 3 pseudogene 1)
- MAP2K2 (mitogen-activated protein kinase kinase 2)
- TMEM97 (transmembrane protein 97)
- ABI3BP (ABI family member 3 binding protein)
- TCP11L1 (t-complex 11 like 1)
- TAF7L (TATA-box binding protein associated factor 7 like)
- CA4 (carbonic anhydrase 4)
- DRD1 (dopamine receptor D1)
- CACNA1D (calcium voltage-gated channel subunit alpha1 D)
- AP2B1 (adaptor related protein complex 2 subunit beta 1)
- PRY (PTPN13 like Y-linked)
- AHCYL2 (adenosylhomocysteinase like 2)
- DHX38 (DEAH-box helicase 38)
- FBXL14 (F-box and leucine rich repeat protein 14)
- PLS1 (plastin 1)
- SRCAP (Snf2 related CREBBP activator protein)
- IFNW1 (interferon omega 1)
- NOTCH1 (notch receptor 1)
- LHFPL6 (LHFPL tetraspan subfamily member 6)
- IMP4 (IMP U3 small nucleolar ribonucleoprotein 4)
- NCR3 (natural cytotoxicity triggering receptor 3)
- CAPN9 (calpain 9)
- AIMP1 (aminoacyl tRNA synthetase complex interacting multifunctional protein 1)
- CHMP4A (charged multivesicular body protein 4A)
- CIB2 (calcium and integrin binding family member 2)
- CEP72 (centrosomal protein 72)
- MAP3K4 (mitogen-activated protein kinase kinase kinase 4)
- NPTX1 (neuronal pentraxin 1)
- ETV2 (ETS variant transcription factor 2)
- ERBB3 (erb-b2 receptor tyrosine kinase 3)
- GNAI3 (G protein subunit alpha i3)
- REX1BD (required for excision 1-B domain containing)
- ELK1 (ETS transcription factor ELK1)
- RFPL2 (ret finger protein like 2)
- ENDOU (endonuclease, poly(U) specific)
- CHRDL1 (chordin like 1)
- PTK2B (protein tyrosine kinase 2 beta)
- MCOLN1 (mucolipin TRP cation channel 1)
- CYP2R1 (cytochrome P450 family 2 subfamily R member 1)
- CPNE6 (copine 6)
- HDAC6 (histone deacetylase 6)
- ACKR4 (atypical chemokine receptor 4)
- COL18A1 (collagen type XVIII alpha 1 chain)
- FBXO24 (F-box protein 24)
- GINS3 (GINS complex subunit 3)
- TEDC2 (tubulin epsilon and delta complex 2)
- H2AX (H2A.X variant histone)
- PAGR1 (PAXIP1 associated glutamate rich protein 1)
- CA12 (carbonic anhydrase 12)
- HSPH1 (heat shock protein family H (Hsp110) member 1)
- CCND2 (cyclin D2)
- PTPRO (protein tyrosine phosphatase receptor type O)
- FOXC2 (forkhead box C2)
- PTPRF (protein tyrosine phosphatase receptor type F)
- APBB2 (amyloid beta precursor protein binding family B member 2)
- NFIB (nuclear factor I B)
- FERMT2 (FERM domain containing kindlin 2)
- KIT (KIT proto-oncogene, receptor tyrosine kinase)
- ZNF586 (zinc finger protein 586)
- CCND1 (cyclin D1)
- NUDCD3 (NudC domain containing 3)
- CD33 (CD33 molecule)
- AP1G2 (adaptor related protein complex 1 subunit gamma 2)
- CLEC11A (C-type lectin domain containing 11A)
- HTR5A (5-hydroxytryptamine receptor 5A)
- ISYNA1 (inositol-3-phosphate synthase 1)
- PIGF (phosphatidylinositol glycan anchor biosynthesis class F)
- EXOC7 (exocyst complex component 7)
- NPHP4 (nephrocystin 4)
- AP1S1 (adaptor related protein complex 1 subunit sigma 1)
- BAP1 (BRCA1 associated deubiquitinase 1)
- H4C4 (H4 clustered histone 4)
- BEST2 (bestrophin 2)
- GRK6 (G protein-coupled receptor kinase 6)
- UBE2C (ubiquitin conjugating enzyme E2 C)
- ACADL (acyl-CoA dehydrogenase long chain)
- GYG2 (glycogenin 2)
- ITPR1 (inositol 1,4,5-trisphosphate receptor type 1)
- CCDC144A (coiled-coil domain containing 144A)
- ISOC1 (isochorismatase domain containing 1)
- TANC2 (tetratricopeptide repeat, ankyrin repeat and coiled-coil containing 2)
- AKR1C2 (aldo-keto reductase family 1 member C2)
- COPS8 (COP9 signalosome subunit 8)
- ATXN2L (ataxin 2 like)
- AKR1C3 (aldo-keto reductase family 1 member C3)
- EXOG (exo/endonuclease G)
- MTERF3 (mitochondrial transcription termination factor 3)
- MPIG6B (megakaryocyte and platelet inhibitory receptor G6b)
- NSG2 (neuronal vesicle trafficking associated 2)
- BBIP1 (BBSome interacting protein 1)
- ADH5 (alcohol dehydrogenase 5 (class III), chi polypeptide)
- NBR1 (NBR1 autophagy cargo receptor)
- DST (dystonin)
- GOLGA1 (golgin A1)
- DNMT3L (DNA methyltransferase 3 like)
- PPP2R5D (protein phosphatase 2 regulatory subunit B'delta)
- CORO1A (coronin 1A)
- GBE1 (1,4-alpha-glucan branching enzyme 1)
- HMOX2 (heme oxygenase 2)
- IGHM (immunoglobulin heavy constant mu)
- MELK (maternal embryonic leucine zipper kinase)
- ARHGAP28 (Rho GTPase activating protein 28)
- DR1 (down-regulator of transcription 1)
- NAXD (NAD(P)HX dehydratase)
- VCAM1 (vascular cell adhesion molecule 1)
- RRAGA (Ras related GTP binding A)
- DSG2 (desmoglein 2)
- ATF5 (activating transcription factor 5)
- CCNA1 (cyclin A1)
- PROS1 (protein S)
- LOC220594
- MTMR7 (myotubularin related protein 7)
- ZNF451 (zinc finger protein 451)
- GYPA (glycophorin A (MNS blood group))
- CCNA2 (cyclin A2)
- NRF1 (nuclear respiratory factor 1)
- BMP15 (bone morphogenetic protein 15)
- NEU2 (neuraminidase 2)
- NPTN (neuroplastin)
- GNAQ (G protein subunit alpha q)
- BIN3 (bridging integrator 3)
- AVP (arginine vasopressin)
- AKAP8L (A-kinase anchoring protein 8 like)
- ZNF512B (zinc finger protein 512B)
- PIN1P1 (peptidylprolyl cis/trans isomerase, NIMA-interacting 1 pseudogene 1)
- ARID1A (AT-rich interaction domain 1A)
- PGM1 (phosphoglucomutase 1)

Down-regulated or lower (99):
RECK, GTPBP4, ARHGAP32, AASDHPPT, SH3BP5, ERLIN1, ACVR1, CASP3, S100A13, ZWILCH, HROB, BMP5, H2AC8, GAPDH, KCNK15, RPN1, BIN1, GABRR2, ESRRG, OXCT1, JMJD6, TRIO, LYRM1, CYP1A1, PCM1,
BTG3, STAT5B, PTPRK, KNG1, ACTR5, CISD1, B3GALT1, ELAVL1, EPO, ALX3, CYLD, ARID4B, HFE, H3C8, CADM4, FHL1, ZXDC, TRMT5, SSUH2, NUP133, NUSAP1, HRH3, ASMT, ACTR2, DNASE1L1,
TCERG1, ELF5, RFX5, ENO3, METRN, UBE3C, BBIP1, ATP2A3, LINC01565, HLA-DMA, ARHGAP25, ADSL, HAMP, CD47, MAPKAPK2, CNPY2, AHSP, GAS2, FBN1, GNPDA1, CDK5RAP3, DKK3, ALMS1, DCAF6, DAXX,
DMAC2L, AUH, BHLHE40, NIPSNAP1, EXOSC4, LPGAT1, DDX3X, ASGR1, OARD1, PRR15L, PRDX6, EIF4A1, ARIH2, DNAH17, EED, DGKA, DNAJC4, GTF2H5, CROCC, CDC14A, CAPZB, DEGS1, CDKN1C, TMCO1
